CPC006 NOMO1 6H-teniposide-1.25
Homo sapiens, Enrichr library LINCS L1000 Chem Pert

Set type: genes differentially expressed after treatment with a drug or compound
Resource: https://clue.io/

Up-regulated or higher (116):
- AASS (aminoadipate-semialdehyde synthase)
- ACAA2 (acetyl-CoA acyltransferase 2)
- ADAR (adenosine deaminase RNA specific)
- ADCYAP1 (adenylate cyclase activating polypeptide 1)
- AGO2 (argonaute RISC catalytic component 2)
- AIRIM (AFG2 interacting ribosome maturation factor)
- AKR1A1 (aldo-keto reductase family 1 member A1)
- AKR1C3 (aldo-keto reductase family 1 member C3)
- ALDH1L1 (aldehyde dehydrogenase 1 family member L1)
- ANKRA2 (ankyrin repeat family A member 2)
- ANO10 (anoctamin 10)
- ANXA11 (annexin A11)
- APOOL (apolipoprotein O like)
- ARHGAP12 (Rho GTPase activating protein 12)
- ARID5B (AT-rich interaction domain 5B)
- ASAH1 (N-acylsphingosine amidohydrolase 1)
- ATF1 (activating transcription factor 1)
- ATF5 (activating transcription factor 5)
- ATP6V0A1 (ATPase H+ transporting V0 subunit a1)
- ATXN10 (ataxin 10)
- BAIAP2 (BAR/IMD domain containing adaptor protein 2)
- BRAP (BRCA1 associated protein)
- CALY (calcyon neuron specific vesicular protein)
- CARMIL1 (capping protein regulator and myosin 1 linker 1)
- CCDC22 (CCC complex scaffolding subunit CCDC22)
- CD164 (CD164 molecule)
- CD58 (CD58 molecule)
- CD84 (CD84 molecule)
- CDC16 (cell division cycle 16)
- CDC20 (cell division cycle 20)
- CDHR1 (cadherin related family member 1)
- CDK13 (cyclin dependent kinase 13)
- CEP68 (centrosomal protein 68)
- CEP72 (centrosomal protein 72)
- CEP76 (centrosomal protein 76)
- CEP85 (centrosomal protein 85)
- CFH (complement factor H)
- CLCNKB (chloride voltage-gated channel Kb)
- CLDN7 (claudin 7)
- CLU (clusterin)
- COPZ2 (coat protein complex I subunit zeta 2)
- CPNE3 (copine 3)
- CTNNAL1 (catenin alpha like 1)
- CTRB2 (chymotrypsinogen B2)
- CXCR5 (C-X-C motif chemokine receptor 5)
- CXCR6 (C-X-C motif chemokine receptor 6)
- DBH (dopamine beta-hydroxylase)
- DDX28 (DEAD-box helicase 28)
- DHRS7 (dehydrogenase/reductase 7)
- DLEC1 (DLEC1 cilia and flagella associated protein)
- DTL (denticleless E3 ubiquitin protein ligase adapter)
- DTX2 (deltex E3 ubiquitin ligase 2)
- ELAVL1 (ELAV like RNA binding protein 1)
- ENSA (endosulfine alpha)
- ERG (ETS transcription factor ERG)
- ERLIN1 (ER lipid raft associated 1)
- ETF1 (eukaryotic translation termination factor 1)
- FERMT2 (FERM domain containing kindlin 2)
- FYN (FYN proto-oncogene, Src family tyrosine kinase)
- GTF2H2B (general transcription factor IIH subunit 2B (pseudogene))
- GULP1 (GULP PTB domain containing engulfment adaptor 1)
- HEMK1 (HemK methyltransferase 1, mitochondrial release factors N(5)-glutamine)
- HMBS (hydroxymethylbilane synthase)
- HNRNPH3 (heterogeneous nuclear ribonucleoprotein H3)
- HOMER2 (homer scaffold protein 2)
- HSPG2 (heparan sulfate proteoglycan 2)
- HTR5A (5-hydroxytryptamine receptor 5A)
- ID4 (inhibitor of DNA binding 4)
- IER3IP1 (immediate early response 3 interacting protein 1)
- IFNW1 (interferon omega 1)
- IFT81 (intraflagellar transport 81)
- IGFBP1 (insulin like growth factor binding protein 1)
- IL17RC (interleukin 17 receptor C)
- IMPG1 (interphotoreceptor matrix proteoglycan 1)
- ITCH (itchy E3 ubiquitin protein ligase)
- ITM2B (integral membrane protein 2B)
- JPT2 (Jupiter microtubule associated homolog 2)
- KARS1 (lysyl-tRNA synthetase 1)
- KCND3 (potassium voltage-gated channel subfamily D member 3)
- KCNJ13 (potassium inwardly rectifying channel subfamily J member 13)
- KCNK5 (potassium two pore domain channel subfamily K member 5)
- KDM4A (lysine demethylase 4A)
- KIF18B (kinesin family member 18B)
- KRT4 (keratin 4)
- LHCGR (luteinizing hormone/choriogonadotropin receptor)
- MIA2 (MIA SH3 domain ER export factor 2)
- MTMR7 (myotubularin related protein 7)
- MVB12B (multivesicular body subunit 12B)
- NFX1 (nuclear transcription factor, X-box binding 1)
- NOS3 (nitric oxide synthase 3)
- NOSIP (nitric oxide synthase interacting protein)
- NPHP4 (nephrocystin 4)
- NRG1 (neuregulin 1)
- OR2B2 (olfactory receptor family 2 subfamily B member 2)
- PIGF (phosphatidylinositol glycan anchor biosynthesis class F)
- PKP3 (plakophilin 3)
- PLCE1 (phospholipase C epsilon 1)
- PPFIBP2 (PPFIB scaffold protein 2)
- PPIA (peptidylprolyl isomerase A)
- PRKCI (protein kinase C iota)
- RAP1GAP (RAP1 GTPase activating protein)
- SHTN1 (shootin 1)
- SLC27A3 (solute carrier family 27 member 3)
- SPIDR (scaffold protein involved in DNA repair)
- SUB1 (SUB1 regulator of transcription)
- SYK (spleen associated tyrosine kinase)
- SYNRG (synergin gamma)
- TBC1D1 (TBC1 domain family member 1)
- TBX10 (T-box transcription factor 10)
- TOX4 (TOX high mobility group box family member 4)
- TRIM13 (tripartite motif containing 13)
- TUBB6 (tubulin beta 6 class V)
- UBQLN2 (ubiquilin 2)
- WASHC4 (WASH complex subunit 4)
- ZWINT (ZW10 interacting kinetochore protein)
- ZXDB (zinc finger X-linked duplicated B)

Down-regulated or lower (75):
AGXT, ALDH9A1, ALDOA, ANK3, AOAH, AP3S2, ARAP2, ATP9A, ATXN7L1, B3GAT1, B4GALT1, BAD, BAZ1B, BLK, BPESC1, C9, CADM1, CAPN1, CCDC25, CCDC81, CCL19, CD7, CDC25A, CHD3, CHRD,
CHRNG, CLEC1B, CPE, DAG1, DAXX, DENR, DNAI2, DOK4, DSP, DYNLT3, ELK4, ERG28, FER, FGA, GATA3, HCG4B, IKBKB, IKBKE, JADE2, LOC100499177, MYL9, NUS1P3, POLR1HASP, PPIG, QTGAL,
RARB, RECK, SHC1, SMARCC1, SMNDC1, TIMM17B, TRIM23, ZNF783, ZNF787, ZNF79, ZNF839, ZNF84, ZNF93, ZNHIT1, ZNHIT2, ZNHIT3, ZNHIT6, ZNRF4, ZP2, ZPBP, ZRSR2, ZSCAN12, ZSCAN16, ZYX, ZZEF1
